Organism: Homo sapiens
Source: Enrichr library LINCS L1000 Chem Pert
Set type: genes differentially expressed after treatment with a drug or compound
Resource: https://clue.io/

Up-regulated or higher (115):
- ANP32A (acidic nuclear phosphoprotein 32 family member A)
- APOBEC3G (apolipoprotein B mRNA editing enzyme catalytic subunit 3G)
- AQP1 (aquaporin 1 (Colton blood group))
- ARHGAP19 (Rho GTPase activating protein 19)
- ARHGAP22 (Rho GTPase activating protein 22)
- ARHGEF3 (Rho guanine nucleotide exchange factor 3)
- ARID4B (AT-rich interaction domain 4B)
- ARMH3 (armadillo like helical domain containing 3)
- BAP1 (BRCA1 associated deubiquitinase 1)
- BTF3P11 (basic transcription factor 3 pseudogene 11)
- CACNA1G (calcium voltage-gated channel subunit alpha1 G)
- CALU (calumenin)
- CASP1 (caspase 1)
- CCDC106 (coiled-coil domain containing 106)
- CCHCR1 (coiled-coil alpha-helical rod protein 1)
- CCL2 (C-C motif chemokine ligand 2)
- CCL25 (C-C motif chemokine ligand 25)
- CCND1 (cyclin D1)
- CD4 (CD4 molecule)
- CDH3 (cadherin 3)
- CMAS (cytidine monophosphate N-acetylneuraminic acid synthetase)
- COL4A3 (collagen type IV alpha 3 chain)
- CORO1A (coronin 1A)
- CPD (carboxypeptidase D)
- CYP4A11 (cytochrome P450 family 4 subfamily A member 11)
- DDX28 (DEAD-box helicase 28)
- DDX31 (DEAD-box helicase 31)
- DEFB1 (defensin beta 1)
- DICER1 (dicer 1, ribonuclease III)
- EHD2 (EH domain containing 2)
- ETV2 (ETS variant transcription factor 2)
- FOXC2 (forkhead box C2)
- GATA1 (GATA binding protein 1)
- GPD2 (glycerol-3-phosphate dehydrogenase 2)
- GULP1 (GULP PTB domain containing engulfment adaptor 1)
- HLTF (helicase like transcription factor)
- HNF4G (hepatocyte nuclear factor 4 gamma)
- HSD17B11 (hydroxysteroid 17-beta dehydrogenase 11)
- HSP90B1 (heat shock protein 90 beta family member 1)
- HTR3A (5-hydroxytryptamine receptor 3A)
- HUNK (hormonally up-regulated Neu-associated kinase)
- HUS1 (HUS1 checkpoint clamp component)
- IGKC (immunoglobulin kappa constant)
- IL12A (interleukin 12A)
- IL22RA1 (interleukin 22 receptor subunit alpha 1)
- IPPK (inositol-pentakisphosphate 2-kinase)
- IRS4 (insulin receptor substrate 4)
- JPT2 (Jupiter microtubule associated homolog 2)
- KBTBD2 (kelch repeat and BTB domain containing 2)
- KIAA0894
- KIF18B (kinesin family member 18B)
- KIF5C (kinesin family member 5C)
- KLHL27 (kelch like family member 27)
- KRT6A (keratin 6A)
- LHX1 (LIM homeobox 1)
- LMO4 (LIM domain only 4)
- LSM14A (LSM14A mRNA processing body assembly factor)
- MAP2K2 (mitogen-activated protein kinase kinase 2)
- MAP7 (microtubule associated protein 7)
- MATCAP2 (microtubule associated tyrosine carboxypeptidase 2)
- MEAK7 (MTOR associated protein MEAK7)
- MEIS3P1 (Meis homeobox 3 pseudogene 1)
- MPC2 (mitochondrial pyruvate carrier 2)
- MT1G (metallothionein 1G)
- MTMR7 (myotubularin related protein 7)
- MVB12B (multivesicular body subunit 12B)
- NBR1 (NBR1 autophagy cargo receptor)
- NCR3 (natural cytotoxicity triggering receptor 3)
- NOX4 (NADPH oxidase 4)
- NPM1 (nucleophosmin 1)
- NPTN (neuroplastin)
- NR0B2 (nuclear receptor subfamily 0 group B member 2)
- NR3C1 (nuclear receptor subfamily 3 group C member 1)
- NR4A2 (nuclear receptor subfamily 4 group A member 2)
- NR4A3 (nuclear receptor subfamily 4 group A member 3)
- NTRK2 (neurotrophic receptor tyrosine kinase 2)
- OASL (2'-5'-oligoadenylate synthetase like)
- OR10J1 (olfactory receptor family 10 subfamily J member 1)
- PAX4 (paired box 4)
- PHGDH (phosphoglycerate dehydrogenase)
- PKLR (pyruvate kinase L/R)
- PKP3 (plakophilin 3)
- PLA2G2E (phospholipase A2 group IIE)
- PLCE1 (phospholipase C epsilon 1)
- PLXNB2 (plexin B2)
- PNMA2 (PNMA family member 2)
- PPP1CA (protein phosphatase 1 catalytic subunit alpha)
- PPP1CC (protein phosphatase 1 catalytic subunit gamma)
- PPP6R1 (protein phosphatase 6 regulatory subunit 1)
- PRDM2 (PR/SET domain 2)
- PRDM4 (PR/SET domain 4)
- PRDM9 (PR/SET domain 9)
- PRKD3 (protein kinase D3)
- PSG3 (pregnancy specific beta-1-glycoprotein 3)
- PTMA (prothymosin alpha)
- QKI (QKI, KH domain containing RNA binding)
- RER1 (retention in endoplasmic reticulum sorting receptor 1)
- RNF167 (ring finger protein 167)
- RTN3 (reticulon 3)
- SMG7-AS1 (SMG7 antisense RNA 1)
- STIMATE (STIM activating enhancer)
- STK38 (serine/threonine kinase 38)
- SYNRG (synergin gamma)
- SYTL2 (synaptotagmin like 2)
- TADA3 (transcriptional adaptor 3)
- TAOK1 (TAO kinase 1)
- TAOK2 (TAO kinase 2)
- TAX1BP1 (Tax1 binding protein 1)
- TBX10 (T-box transcription factor 10)
- TCP10L3 (t-complex 10 like 3 (pseudogene))
- THRA (thyroid hormone receptor alpha)
- TLL2 (tolloid like 2)
- TM9SF1 (transmembrane 9 superfamily member 1)
- YTHDF2 (YTH N6-methyladenosine RNA binding protein F2)
- ZNF586 (zinc finger protein 586)

Down-regulated or lower (146):
ABHD5 ADAM5 ADAMTS9 AKT1 ANGEL2 ANXA2 APBB2 APMAP ARHGEF40 ASB1 ASXL1 ATG2B ATP2A3 ATP5MJ ATP6V0A2 ATXN7L1 B3GALT1 BCLAF1 BID BMP1 BMP5 BNC2 BTC C14orf93 C19orf53
C6orf62 C9 CACNA1I CACNB1 CADM3 CALM1 CALM3 CANT1 CAPNS1 CAPRIN1 CAPRIN2 CASKIN2 CCL18 CCL5 CD47 CDC14B CDC25A CDK2 CDKN2D CHIC2 CHKA CHN2 CHRNA4 CINP CLN3
CNOT7 CNTNAP1 COASY COL5A1 COLEC11 COPB2 COPS8 CPNE6 CRB1 CTAG2 DAG1 DAXX DCK DDR1 DEGS1 DHRS7B DNAH3 DNAJC9 DNPH1 DNTTIP2 DRAP1 EFNA4 EHMT1 ELAVL4 ELF4
ENPP1 EP300 EPHB2 EPRS1 EPS8L2 ERBB2 ERG ESRP2 ESRRA ESS2 EVA1B EYA2 FBXO11 FDPS FGFR1 FIRRM FN1 FRMD4B FUBP1 GABRA4 GCAT GFI1B GGA1 GNB3 GNPDA1
GP2 GRK3 GUCY1A2 GUK1 HDAC2 HESX1 HLA-DMA HLA-DRA HMGCR HROB KANSL1L KIFBP LINC00574 LINC01565 LSR MISP NIBAN1 NR1I2 OXCT1 PGM1 PIGB PIK3R4 PLSCR1 POP4 PPP2R3C
PRKACA PRKCD PROS1 QTMAN RAB27A SHC1 SLC35F6 STAT5B STX1A TARBP1 TENT4A TGFBR2 TLR4 TMEM230 TOP2A TOR1A TSPAN4 USP14 ZNF862 ZNF91 ZSCAN2

Set: CPC019 A549 24H-BRD-K50234570-10.0
